RNF113A
Homo sapiens, CM4AI KOLF21J CRISPRi Gene Perturbation Atlas, Harmonizome

Up-regulated genes (329):
MEIS1 CACNA1I CCN3 MGAT4C PTPRK NFASC FANCD2OS OTULINL FAM135B EFCC1 ACCS GPR61 ABCB1 F13A1 ADD1 MANSC4 ZNF383 ZNF319 PSD2 MTLN ZNF717 MTMR11 H1-6 FAM161B PIP4K2A
TMEM204 OC90 CCL27 ZFP92 GREM2 BCL2L11 SFXN3 F10 DRC10 BTNL8 KDM4D ZNF70 C1orf174 MFSD2A GRIN3B CCT7 DHRS2 ITPRID1 ZNF517 B3GALT4 PLCD4 SMTNL2 SLC35F3 ORC4 CTSK
ZNF33A LIF VPS53 ZNF79 E2F7 GNMT PRSS53 TGFB3 ADGRL3 AJAP1 LOC102723564 GNG11 F5 PCDHB12 INSYN2B SPMIP2 RAD51AP1 DYNC2I1 HHEX ZNF665 PPP1R3E ZFP28 RPH3A SFT2D3 BTN2A2
PLXNA3 SLC35G6 RCOR1 LRP3 ELL3 SLC14A1 PLEKHG7 ZNF888 RHPN1 SNX21 SLC6A3 CEP350 OOSP3 FGF19 AP4B1 CEP295 CEL SOX8 MREG VWA3A ZNF829 FOSB PCDHGA2 COL8A1 KDF1
SIX5 TMEM179 MIOX ATG9B MTCL2 LXN GPR183 MAGEH1 CLDN1 TSPAN32 GABRB1 ADRB2 GABRQ CILP2 PCDH12 LMBR1 SLC47A1 SIAE POLR2J2 KLHL14 ARHGAP11A C5AR1 FRMD5 PWP2 ZNF154
KDR CALHM6 EXOSC8 ZBTB12 MED25 CASR NAT14 MPPE1 C7orf57 SCML1 CYBB POU5F2 MTHFSD BMP2 NELL1 HIVEP1 GRM1 NBPF8 H2BC13 AKAP3 ATAD3C DENND2D KIF16B CHD9 TTLL1
TSPAN16 CACNA1B MS4A4A GPR87 RBM11 WSCD2 CCDC38 SULT1C4 RPSA2 NCAPD2 RNF128 CXCR5 ALAD SNAP91 IL26 PLA2G2C CA7 PIERCE2 CMYA5 TBC1D2B NHLH1 CCNH CDH22 PRRT1B SULT6B1
CPNE5 TULP2 CD38 CXCR4 PRSS36 TMEM217 CTDSP1 NPR2 KRT7 LBX2 APLN SCUBE2 TAOK1 ACOXL ARB2A POLR2I NAT16 EML2 PDIA3 ULK4 SHE RADX NFATC3 IQCM CEBPA
CLHC1 CLEC20A UBE2D4 ALKAL2 TRIM69 SMYD4 ACSBG1 ARID5A CYTH4 TAGLN HSD11B1 INTS9 SPDYE16 SPIB MAP2 BBOF1 TBC1D26 ZIC1 IQUB SLA ZNHIT2 FBXO25 KCTD17 PDZD7 EYA4
DNAJB2 CDHR4 SPATA4 ISLR2 MPV17L DHFR2 DPH1 CFAP161 ZBTB45 B3GAT3 TBX10 LOX ZNF768 DCHS2 FOXD1 GRM2 PCDHGA5 CFAP45 C9orf43 MPZL2 GJA9 ARSG NBPF14 ZNF583 IRF4
ZIC4 NAB2 TEX19 ACSL1 HPCA MALT1 DBT ARSL ANXA9 ANKRD31 KSR1 MZB1 METTL4 ATAT1 MEOX2 PRDM9 MMP11 SMIM38 SVEP1 FAM194C SYTL5 TNN RABGGTA PDE7B LRRC58
HAPLN2 PFDN2 EPN2 PUS1 LURAP1L PPP1R42 DNAH8 MGAM DNAJC12 ABITRAM TNFRSF10D PGRMC2 ZNF121 SPN CFAP95 MPP4 CST6 POLE PEAR1 CFAP299 CASS4 PIRT PCDH8 TCIRG1 PLET1
NPB HCN4 PADI2 GMDS SUSD5 RHOC NSDHL RHCE NDRG2 MXRA5 NPIPB11 CXCL16 SETD3 TNNI3K BATF3 ALG13 CNIH2 PJA2 TAS2R5 SLC10A6 GPR173 CTF1 PRAP1 CCDC178 TENT5D
MPIG6B SMIM45 TMT1B ACKR3
